# BRD-K19136521_-666_A375_6.0_h_10.0_um

Organism: Homo sapiens
Source: Harmonizome dataset LINCS L1000 CMAP Signatures of Differentially Expressed Genes for Small Molecules
Set type: small molecule perturbation
Association: gene-small molecule associations by differential expression of gene following small molecule perturbation
Measurement: gene expression by L1000 assay

Increased expression (54):
- SCGB2A2 (secretoglobin family 2A member 2)
- CHAC1 (ChaC glutathione specific gamma-glutamylcyclotransferase 1)
- CLU (clusterin)
- PRNP (prion protein (Kanno blood group))
- SSR4 (signal sequence receptor subunit 4)
- CPB1 (carboxypeptidase B1)
- ASNS (asparagine synthetase (glutamine-hydrolyzing))
- ALDH2 (aldehyde dehydrogenase 2 family member)
- GDF15 (growth differentiation factor 15)
- LORICRIN (loricrin cornified envelope precursor protein)
- XBP1 (X-box binding protein 1)
- DEGS1 (delta 4-desaturase, sphingolipid 1)
- CXCL14 (C-X-C motif chemokine ligand 14)
- PMAIP1 (phorbol-12-myristate-13-acetate-induced protein 1)
- LRIG1 (leucine rich repeats and immunoglobulin like domains 1)
- BMP4 (bone morphogenetic protein 4)
- CD24 (CD24 molecule)
- 1060P11.3
- AARS1 (alanyl-tRNA synthetase 1)
- NIBAN1 (niban apoptosis regulator 1)
- ALB (albumin)
- ATF4 (activating transcription factor 4)
- CBS (cystathionine beta-synthase)
- DDIT3 (DNA damage inducible transcript 3)
- ARHGAP29 (Rho GTPase activating protein 29)
- TMED3 (transmembrane p24 trafficking protein 3)
- IARS1 (isoleucyl-tRNA synthetase 1)
- RPS6KA2 (ribosomal protein S6 kinase A2)
- KLK6 (kallikrein related peptidase 6)
- PSAT1 (phosphoserine aminotransferase 1)
- PYCR1 (pyrroline-5-carboxylate reductase 1)
- TRIB3 (tribbles pseudokinase 3)
- HMOX1 (heme oxygenase 1)
- RRP8 (ribosomal RNA processing 8)
- PRSS2 (serine protease 2)
- SHMT2 (serine hydroxymethyltransferase 2)
- PHGDH (phosphoglycerate dehydrogenase)
- SLC7A11 (solute carrier family 7 member 11)
- PEG10 (paternally expressed 10)
- PTPRO (protein tyrosine phosphatase receptor type O)
- IFRD1 (interferon related developmental regulator 1)
- SKIC8 (SKI8 subunit of superkiller complex)
- SERPINI1 (serpin family I member 1)
- MTHFD2 (methylenetetrahydrofolate dehydrogenase (NADP+ dependent) 2, methenyltetrahydrofolate cyclohydrolase)
- ARHGEF2 (Rho/Rac guanine nucleotide exchange factor 2)
- CA2 (carbonic anhydrase 2)
- DDIT4 (DNA damage inducible transcript 4)
- PCK2 (phosphoenolpyruvate carboxykinase 2, mitochondrial)
- SLC7A1 (solute carrier family 7 member 1)
- KLK5 (kallikrein related peptidase 5)
- UPP1 (uridine phosphorylase 1)
- HERPUD1 (homocysteine inducible ER protein with ubiquitin like domain 1)
- PSPH (phosphoserine phosphatase)
- SLC38A1 (solute carrier family 38 member 1)

Decreased expression (27):
- PPP2R5E (protein phosphatase 2 regulatory subunit B'epsilon)
- KLF4 (KLF transcription factor 4)
- HSPA1A (heat shock protein family A (Hsp70) member 1A)
- CADPS2 (calcium dependent secretion activator 2)
- S100A9 (S100 calcium binding protein A9)
- RPS11 (ribosomal protein S11)
- SLC20A1 (solute carrier family 20 member 1)
- C6orf62 (chromosome 6 open reading frame 62)
- SPRED2 (sprouty related EVH1 domain containing 2)
- S100A8 (S100 calcium binding protein A8)
- ALDH1A3 (aldehyde dehydrogenase 1 family member A3)
- RPL38 (ribosomal protein L38)
- CBR3 (carbonyl reductase 3)
- MAGEA12 (MAGE family member A12)
- MAGEA5P (MAGE family member A5, pseudogene)
- RGS2 (regulator of G protein signaling 2)
- SLC26A2 (solute carrier family 26 member 2)
- TMEM164 (transmembrane protein 164)
- CYP1B1 (cytochrome P450 family 1 subfamily B member 1)
- HBB (hemoglobin subunit beta)
- CLEC11A (C-type lectin domain containing 11A)
- VCAN (versican)
- SLC2A3 (solute carrier family 2 member 3)
- NR4A2 (nuclear receptor subfamily 4 group A member 2)
- KANK2 (KN motif and ankyrin repeat domains 2)
- SET (SET nuclear proto-oncogene)
- CEACAM5 (CEA cell adhesion molecule 5)
